Organism: Homo sapiens
Source: CM4AI KOLF21J CRISPRi Gene Perturbation Atlas, Harmonizome

Up-regulated genes (237):
SCARF1, CATSPERE, PLPP4, GAL, MEP1A, MAP3K15, GABRG1, SLC25A45, COL17A1, IL6R, JMJD4, ZCWPW1, UGT1A8, PLCZ1, NMUR1, OR2L2, NACAD, FCRL5, GAS2L2, KCNRG, ADGRG1, SPAAR, STAU2, IL4I1, COX6A2,
GMPR, IL11, TMEM98, MIF, GSTA1, TMBIM1, PAG1, CACNG4, KLHL41, ZNF467, OLIG3, GTF3C6, GPD1, TEKTL1, MB, SHD, ENKUR, CLPS, RNF130, FATE1, UGT2B4, SGSM3, RXFP1, BAIAP2, ZC3H12D,
GP1BB, SLC49A4, CDH17, EIF1AX, DCAF4L1, MYOCOS, YARS2, NPFF, SYCP1, PRG2, CX3CR1, SPEM2, CSRP3, TRPC5, GLYATL3, FAM228A, RRH, PPP6C, CBFA2T3, DHDH, NLRP14, LRRTM1, IFT70A, DMRT3, ZNF616,
EEF1B2, POPDC2, PTX3, DNAJC11, TMIGD2, CKM, DBN1, PGAM2, NECAP1, MTHFD2, CD69, MAP6, CDK2AP2, SLC25A41, CD3E, PPP1R3G, SLC11A1, STK32B, NECAB2, ADGRA1, CBX8, DRC1, RPN2, GDA, EBLN1,
CCDC158, GPR173, DDC, SPDYC, CAPN1, DRICH1, RGPD5, FNDC1, TGM2, PSME2, SOWAHA, PCDHGA7, DMRT1, KCNA7, FRS3, TRIM15, EIF3CL, PCDH8, OR52P1, UBE2J2, TRPM6, LPA, ARGFX, SLC4A3, NPIPA9,
KLF4, F5, OR10A2, SPATA31H1, GBP3, NAA10, RNF112, SCGB1A1, C4orf51, ANKMY1, MAGEB17, SLC35A2, DDI1, NPIPB9, SULT1C4, PLA2G4D, TYW2, ZNF563, ARHGAP23, PNMA5, PERM1, TBX10, SLC26A4, ASCL1, KRT8,
CNTN6, RIIAD1, MUC5B, SLC10A4, CA5A, COPS8, EPHA5, TRIM55, GLB1L, CDKN2D, SULT6B1, DQX1, DNAJB13, FPR1, TRAF3IP3, SMARCAD1, BTN2A2, KLHL24, GALNT9, SFXN3, GPR3, PTH1R, PRAP1, LGALS2, UCP1,
CYB5R2, GCSAM, SCT, MYF6, GFOD1, IER5L, CYP2C18, PTPN22, ITGB3, SIDT1, PIGF, UBE2A, CFAP107, APLN, LMOD2, UPK1B, TGM4, C1orf146, HSPE1, WT1, RORC, SSBP1, EPHB3, PROCR, CALHM6,
CPB2, MAMDC2, CCDC83, FOXA2, PRR19, LTBP2, TMED9, CSNK2A3, CXCL2, SLC6A1, TCAP, FETUB, HCN3, PGA5, ZEB2, TTLL10, SAMD5, MYLK4, FDXR, ZNF469, MCM7, RNASE3, ALDH1L1, TMEM217, DEFB131B,
LOC124903372, MTMR6, TNFSF11, GPAA1, PPP4R3B, ESAM, DDIT4, NCR3LG1, RHBG, LRRC61, CSDC2, LMO2

Silenced gene: YKT6
